Organism: Mus musculus
Source: Enrichr library RNAseq Automatic GEO Signatures Mouse
Set type: genes differentially expressed between conditions of a GEO RNA-seq study

Up-regulated or higher (250):
4833420G17Rik, Abca7, AC152063.15, Acaca, Acly, Actn4, Afdn, Ahdc1, Ajm1, Ak5, Akap6, Akap8l, Amy1, Ank3, Apc2, Arhgap21, Arhgef1, Arid2, Arvcf, Atxn2, Bsn, C1qtnf4, C77370, Cacna1b, Cacna1c,
Camsap3, Carmil3, Ccdc88c, Cd46, Cdc42bpb, Celsr3, Cemip, Cep295, Cgn, Chd4, Chd9, Cherp, Clasp1, Clk1, Cltc, Cnot1, Cntn4, Col16a1, Col18a1, Col19a1, Col4a2, Col5a1, Col6a1, Copa, Copb2,
Coro7, Cpsf1, Crocc, Csf2ra, Ctr9, Dbn1, Dctn1, Dhx57, Dmxl2, Dnajc13, Dnmt1, Dock4, Dock6, Dock7, Dst, Dus3l, Dvl2, Dync1h1, Eif4g1, Eif4g3, Elp1, Elp2, Ep400, Ercc2, Erdr1x,
Faap100, Fasn, Fat4, Fbrsl1, Fbxl15, Fcsk, Flot1, Fmn2, Focad, Fry, Fus, Gcn1, Gigyf1, Gm13889, Gm15899, Gm28035, Gm7666, Gnl2, Gpc2, Gprasp1, Gprasp2, Gse1, Gtf3c1, H2aj, Hcfc1,
Hectd1, Hectd4, Herc1, Hivep2, Hk1, Hnrnpm, Hsd17b4, Hspa1b, Hspg2, Iars2, Ift140, Ift172, Inpp5j, Ints1, Iqgap1, Iqsec2, Irf2bpl, Jak1, Kdm4b, Kif1a, Kif23, L3mbtl1, Lmna, Lmo7, Lmtk3,
Lrp1, Lrrc45, Lta4h, Ltbp4, Ly6h, Maged1, Magee1, Map1s, Mapk8ip2, Mapkbp1, Mast1, Mcf2l, Mtcl2, Myh10, Myh9, Myo10, Myo16, Myo7a, Nbea, Ncapd3, Ncor2, Nedd4, Nes, Nisch, Nln,
Notch3, Nup133, Pakap, Pcca, Pcdha11, Pcdha3, Pcdhga12, Pcx, Pde1a, Pfkp, Pgd, Piezo1, Pkn1, Plcg1, Plch2, Plec, Plk1, Plppr3, Plxnd1, Pnisr, Pnpt1, Polr1a, Polrmt, Ppil4, Prag1,
Prpf39, Prpf40b, Prpf8, Prrc2b, Rab3gap2, Rai1, Reln, Rgs11, Ripor2, Rnpc3, Romo1, Safb, Scand1, Setdb1, Sf3b3, Sfswap, Sgsm1, Shank2, Skic2, Snrnp200, Snrnp70, Son, Speg, Spen, Sphkap,
Sptan1, Sptbn1, Sptbn4, Srrm2, Srrm4, Ssc5d, Ssh3, Sugp2, Syne2, Tcaf1, Tenm2, Tenm3, Tjp2, Tle2, Tnc, Tnrc18, Tpp2, Trap1, Trappc11, Trim12a, Trio, Tro, Trrap, Ube2o, Ubr4,
Ubr5, Unc13a, Unc79, Upf1, Usp19, Usp24, Usp35, Utp20, Vars1, Vcp, Virma, Wdr11, Wdr3, Wdr6, Yeats2, Zc3h13, Zfc3h1, Zfhx2, Zfp318, Zfp579, Zfp608, Zfp692, Zfp771, Zfr2, Zzef1

Down-regulated or lower (250):
4833439L19Rik, Adi1, Ak3, Aldh1a1, Anapc13, Ankrd40, Apln, Arf3, Arhgap6, Arhgdib, Arl6ip1, Arln, Arpp19, Arpp21, Asb8, Atp1b2, Atp6-ps, Bag1, BC064078, Bmerb1, Bpnt2, Btg2, C1qb, Calm2, Carhsp1,
Cartpt, Ccni, Cdk2ap1, Cdr2, Cisd3, Cldn11, Coa5, Cplx1, Cplx3, Crebl2, Cryab, Csrp1, Cyb561, Dbndd2, Desi1, Dlk1, Dpcd, Drd1, Drd2, Dusp1, Dusp6, Dynll2, Dynlt3, Egr1, Elmo1,
Ensa, Evi2a, F3, Fam107a, Fam149a, Fam3c, Fgfr1op2, Fkbp1a, Fkbp2, Fn3krp, Fndc5, Fos, Fosb, Fth1, Gdpd3, Gjb6, Gjc3, Glul, Gm10036, Gm11189, Gm12901, Gm13292, Gm13340, GM20721, Gm29216,
Gm3756, Gm4149, Gm6055, Gng7, Golga7, Gpr146, Gpr17, Gpr62, Gsg1l, Gskip, Gstm7, Ngb, H2-Eb1, H2-T7, Hba-a1, Hbb-bs, Hbb-bt, Hcn2, Hddc3, Hdgf, Htr1b, Ids, Ilrun, Irf2bp2, Jam3,
Kazn, Klf9, Laptm5, Lbh, Lcat, Lhfpl4, Lpar1, Lrrc17, Lsm6, Ly6a, Ly6c1, Ly6e, Lypd1, Mal, Mal2, Map6d1, Marchf2, Mcc, Me3, Mertk, Mobp, Mog, Msi2, mt-Atp6, mt-Atp8,
mt-Co1, mt-Co2, mt-Co3, mt-Cytb, mt-Nd1, mt-Nd2, mt-Nd4, mt-Nd4l, mt-Nd5, mt-Nd6, Mt2, Mtrnr2l7, Ncs1, Ndufa5, Nfyb, Nipal4, Arc, Npas4, Nptx2, Nr4a1, Nrn1, Nrsn1, Nucks1, Ociad2, Pcbp2,
Pcp4, Pcp4l1, Pdyn, Penk, Pfdn2, Pfdn5, Plpp2, Pnrc1, Polr2m, Ppp1r11, Ppp1r15b, Ppp1r9b, Prelp, Prr13, Ptp4a1, Pvalb, Pmp22, Rab15, Rasd2, Reep5, Rffl, Rhou, Rin2, Rnase4, Rnd2,
Rnf11, Rnf122, RP23-457I3.2, Rpl21, Rpl26, Rpl31, Rpl35a, Rpl36a, Rpl9-ps7, Rps11, Rps12-ps3, Rps14, Rps15a-ps8, Rps2-ps6, Rps27a-ps3, Rps3a2, Rps6, Rtl8a, Rtl8c, S100a1, Scara3, Scn2b, Sdc4, Sdf4, Selenok,
Selenop, Selenot, Selenow, Sema4d, Slc10a4, Slc25a23, Slc44a1, Slc48a1, Smim10l1, Smim20, Smim45, Snf8, Snrpn, Snu13, Spop, St3gal4, Stac2, Svip, Syndig1l, Sypl1, Tceal9, Tcf7l2, Tgfa, Timp4, Tmed4,
Tmem123, Tmem125, Tmem141, Tmem229a, Tmem278, Tmem64, Tmtc4, Tnnt1, Tpm2, Tpt1-ps3, Trp53inp2, Tsc22d3, Tspan3, Tspan7, Ttc33, Ttyh1, Tusc2, Ube2r2, Vamp2, Vcp-rs, Vma21, Vti1b, Zcchc24, Zfp706, Zmat3

Gene set: Tagger Swiss Army Knife GSE123420 5
Study: GSE123420
